Gene list: CPC017 A549 24H-chlorpromazine-10.0
Species: Homo sapiens
Database: Enrichr library LINCS L1000 Chem Pert
Set type: genes differentially expressed after treatment with a drug or compound
Resource: https://clue.io/

Up-regulated or higher (61):
- ADAM20 (ADAM metallopeptidase domain 20)
- ADGRE5 (adhesion G protein-coupled receptor E5)
- ADRA1A (adrenoceptor alpha 1A)
- ALDH9A1 (aldehyde dehydrogenase 9 family member A1)
- ALDOA (aldolase, fructose-bisphosphate A)
- AMT (aminomethyltransferase)
- AMZ2 (archaelysin family metallopeptidase 2)
- ARHGAP28 (Rho GTPase activating protein 28)
- ARID3B (AT-rich interaction domain 3B)
- BATF (basic leucine zipper ATF-like transcription factor)
- BAX (BCL2 associated X, apoptosis regulator)
- BTF3P11 (basic transcription factor 3 pseudogene 11)
- CA12 (carbonic anhydrase 12)
- CACYBP (calcyclin binding protein)
- CASP6 (caspase 6)
- CBFA2T2 (CBFA2/RUNX1 partner transcriptional co-repressor 2)
- CBLL1 (Cbl proto-oncogene like 1)
- CCDC144A (coiled-coil domain containing 144A)
- CCL8 (C-C motif chemokine ligand 8)
- CDC42 (cell division cycle 42)
- CDH3 (cadherin 3)
- CDHR1 (cadherin related family member 1)
- CDK2AP1 (cyclin dependent kinase 2 associated protein 1)
- CHRDL1 (chordin like 1)
- CLEC1B (C-type lectin domain family 1 member B)
- CLPX (caseinolytic mitochondrial matrix peptidase chaperone subunit X)
- CNOT6 (CCR4-NOT transcription complex subunit 6)
- CPNE1 (copine 1)
- CR2 (complement C3d receptor 2)
- DLGAP4 (DLG associated protein 4)
- DSG2 (desmoglein 2)
- EAF2 (ELL associated factor 2)
- EAPP (E2F associated phosphoprotein)
- ELK4 (ETS transcription factor ELK4)
- EP400 (E1A binding protein p400)
- EPRS1 (glutamyl-prolyl-tRNA synthetase 1)
- GCLC (glutamate-cysteine ligase catalytic subunit)
- GHR (growth hormone receptor)
- GMNN (geminin DNA replication inhibitor)
- GNB5 (G protein subunit beta 5)
- GNG5 (G protein subunit gamma 5)
- GTF2E2 (general transcription factor IIE subunit 2)
- HCG4B (HLA complex group 4B)
- HRH4 (histamine receptor H4)
- IL16 (interleukin 16)
- ITSN1 (intersectin 1)
- KAZN (kazrin, periplakin interacting protein)
- KIF2A (kinesin family member 2A)
- MPC2 (mitochondrial pyruvate carrier 2)
- MSH6 (mutS homolog 6)
- NAXD (NAD(P)HX dehydratase)
- NOTCH1 (notch receptor 1)
- OTOF (otoferlin)
- PGRMC1 (progesterone receptor membrane component 1)
- PMAIP1 (phorbol-12-myristate-13-acetate-induced protein 1)
- RRS1 (regulator of ribosome synthesis 1)
- SEC61A2 (SEC61 translocon subunit alpha 2)
- SNTB2 (syntrophin beta 2)
- TRIM2 (tripartite motif containing 2)
- UTP25 (UTP25 small subunit processome component)
- ZXDB (zinc finger X-linked duplicated B)

Down-regulated or lower (36):
ADAM18, ADAMTS7, ADARB1, ADCK2, AGXT, ALDH7A1, APBA1, APBB2, ARIH1, BMP10, C1orf35, CACNA1I, CD7, CLDN15, DKFZP434A062, DKK3, DMWD, EPOR, ERBIN, FAM149B1, FAM153A, FGFR2, GAPDH, HBB, IARS2,
IL22RA1, KLK13, LINC00574, LPCAT4, PAX8, PHC1, PRLH, RENBP, SLC35F2, TOR1A, VAMP3
